Organism: Homo sapiens
Source: Harmonizome dataset Tahoe Therapeutics Tahoe 100M Perturbation Atlas
Set type: drug perturbation
Association: gene-drug perturbation associations by differential expression of gene following drug perturbation
Measurement: gene expression by RNA-seq

Increased expression (100):
AKAP12 B2M FAM13A MMAB STC1 ITGB1 ATP13A3 SPAG9 P4HB HIPK2 DST SRP54 SOD2 LIMS1 GOLGA4 TNPO1 COPB1 JARID2 DSCAM PDIA3 MMP12 HLA-B PABPC1 NBAS RBPJ
KCNMA1 P4HA1 ZNF292 ESYT2 UBA6 BNIP3L OGA NUP58 SETD5 MXI1 FMNL2 NPM1 EIF1 CANX TTC3 SUCO ETS1 RTN4 FBN1 ENO1 AP3B1 ZFC3H1 TPM4 FNIP1 YWHAZ
CALR VMP1 RICTOR HELZ RAB6A ELL2 MORF4L2 SF3B1 CLINT1 SEC31A ABI3BP NAMPT ARF4 TMF1 SPARC UBR5 PLOD2 ABCA1 PRRC2C ERO1A ADM PDIA6 KTN1 RASA2 HSP90AB1
KLHL24 CDC27 CDK19 ZFAND3 PAPPA PJA2 MDM2 LTBP1 BBX EPS8 TFG ARRDC3 WAC PGK1 LCORL GFPT1 ADAM9 PRELID2 COPA ERRFI1 TRIO TIAL1 ARID4B APLP2 SLC2A3

Decreased expression (100):
GAPDH, COL6A3, COL1A1, NALF1, EXT1, PDE3A, FRMD4A, SMAD3, UACA, EGFR, VCL, NAV1, TMSB10, CALD1, ASPH, COL5A3, CD44, ARHGAP24, LOC112694756, ZEB1, DCBLD2, MARCKS, CCDC102B, FN1, CAV1,
COL4A2, ITGA3, PHLDA1, ACTG1, EEF2, LGALS1, PLPP3, PTPRK, COL1A2, BPTF, MAML2, VIM, FOXP1, OSMR, RPLP1, ZNF644, PARVA, WNT2B, TIMP1, NDRG1, ID3, CCND1, PDGFRB, PLEKHA5, SNAI2,
SPRED2, RFX8, STARD13, DIAPH2, TPM1, SPRED1, TFPI, SLIT2, MICAL2, MBD5, ARHGAP31, SPRY4, H1-0, LHFPL2, EIF4G3, EBF1, WWTR1, ADAMTS12, ITGA5, EGR1, COL6A1, RPL27, IPO9, ZSWIM6, NABP1,
PTMA, FNDC3B, HSPA5, FLNA, LOXL2, GPATCH8, INHBA, EPAS1, BHLHE40, CREB3L2, ARHGAP26, KLF12, TGFBR2, RNF152, AOPEP, SEPTIN11, MTAP, SASH1, CAVIN1, PDE4B, ADGRB3, ADAMTS16, DLG1, SHANK2, CD82

Gene set: Phenylephrine (hydrochloride)_hTERT-HPNE
Phenylephrine (hydrochloride) perturbation in hTERT-HPNE cell line (Tahoe Therapeutics)
